Organism: Homo sapiens
Source: Harmonizome dataset LINCS L1000 CMAP Chemical Perturbation Consensus Signatures
Set type: small molecule perturbation
Association: gene-small molecule associations by differential expression of gene following small molecule perturbation
Measurement: gene expression by L1000 assay

Increased expression (256):
CHGA, STAT4, PDCD4, CHIC2, SATB1, MTHFD2, NBR1, IL2RG, CCNI, CCNA1, TNFRSF9, PHF21A, MAGEL2, TBXT, ATG13, AHI1, RIMBP2, KHDC4, TNFSF13, ULK1, PTPRH, BTF3P11, BCL2L13, DIAPH2, EIF3F,
FAM32A, INA, PPIEL, HBP1, TERF2IP, MEAF6, PLAUR, ABCA8, GLUD1, TCAF1, GIMAP5, SERINC3, MTCH1, OR1F1, OARD1, ASCC3, SCGB2A2, ANXA10, HDAC1, SRD5A1, ICOS, SCGB1D2, CTCF, GPBP1L1, CBLB,
YIPF3, RTF2, FYN, SPIB, MACO1, EFCAB14, DLK1, JARID2, C14orf132, FIP1L1, OLFM1, CDK19, ARHGAP26, IL3RA, POU5F1B, CHST4, BRD1, EFHD1, SIRT1, MAF, CNOT6, SGCG, CYP3A5, PDGFRA, PNRC1,
SMPD3, LYST, OFD1, GKN1, CXCL3, PSEN1, KYNU, NPTXR, KIF21B, TBX21, ANXA13, GPR183, TNFRSF1B, DUOX2, PPP2R1B, TMEM8B, DCUN1D2, LTB, APOL2, SAYSD1, RACK1, PHGDH, MT1M, ADAMTS9, CREBL2,
ITM2A, IL10RA, TMPRSS4, TMEM50A, RAB27B, ATP6V1B2, SOCS3, ITGB8, DPYSL4, GABRB3, HOXC10, HTATSF1, LUC7L, SH2D1A, PDE4DIP, TRAFD1, MAFF, TAC3, CSHL1, LARP6, LIPF, APOBEC1, MAFB, TAP1, ATP4B,
RAB5A, LANCL2, STX18, BIK, PTPN2, UBE2D3, COBL, RBL2, HLTF, MMUT, SLC6A2, NAIP, PRKCB, CBLIF, SAFB2, CMKLR1, UGT2B15, KPLCE, COPS3, BAG6, TBC1D5, AGAP1, MNT, BRAF, ZXDC,
ASPHD1, STMN1, ZC3H12A, CD68, SYP, PAK3, MAEA, IRF1, PPP2R2B, AP1G1, TSHB, MAP1A, FRAT2, HYAL4, RASA4, TMEM59, MUC6, TMPO, ADD3, QRICH1, CCND3, PTPN22, SLC30A3, BBS9, ATAD2B,
SPINK4, HOXC4, NANOG, MID1IP1, PCSK2, NR2C1, KCNK5, BIRC3, MAP4K1, RNF125, CSNK2B, SEC14L5, NKX2-2, INSM1, TRIP12, UBA52, CD4, MZF1, DIABLO, VASH2, GAN, COLEC11, TOR1B, BMAL1, CHST7,
SARAF, TBCC, LIN28A, CCDC28A, POU5F1P3, AKR7A3, COL6A1, RNASE3, STYXL1, UBR2, DRC9, PLCB4, NAP1L1, RIMS3, EP400, TUT7, CRISPLD2, IL32, CCL20, TAF7, AAMDC, HIVEP2, FA2H, IL6, CD247,
BUD23, PPIE, NR4A3, CUL4B, GRAMD2B, C6orf62, SLCO3A1, GZMK, RSRP1, TTC19, NPTX2, CLIP3, RUNDC3A, CLN8, LEPROTL1, ZZEF1, CBFA2T2, PIK3CD, CHERP, PABPC4, PLA2G2D, MT1F, RNF34, ANKZF1, ADIPOR2,
HDAC5, CHST1, ST18, SYT1, IL15, NUDCD3

Decreased expression (278):
NUFIP1, LBR, TBX4, DUS1L, NKX2-1, PYCR1, ZBTB33, DENND1A, GPR161, HMBS, FOXK2, NAT9, ROCK2, CENPX, CNDP2, SCGB1A1, HCRTR1, SLC25A10, SUV39H2, RHOB, MAP4K5, TSPO2, GABRA6, SFTPB, FAM86C1P,
OXLD1, QTGAL, NKX3-2, PPM1F, SFTPD, TPM1, TAL1, SAA3P, CYP2A13, SLC38A12, CDH3, C3orf36, GPALPP1, PDX1, HGS, ZFP36L1, INHBA, DNAAF8, MRPL12, MTNR1A, WDR45B, PPIC, GIPC1, TAS2R7, FN3K,
EEF2KMT, TK1, CDH7, CDK4, SMURF2, KIAA1549L, ZNF702P, FEZ1, TMC6, NOS1, PCGF1, STX17, DLAT, SLC39A4, SFTPA2, ZNF37BP, COG2, PDE1B, EN2, MRPS7, TMEM94, SNCAIP, ZNF343, E2F4, TP73,
LGSN, MTNAP1, LFNG, SIRT7, KSR1, CEP290, GPR135, SFN, SCN7A, JMJD4, CALML3, CCDC51, LRRC20, NUP93, DKK4, CPLX2, ADGRA3, CSNK1D, PLEKHH3, FAM124B, TM7SF3, MPI, MYH10, SCTR, GRM1,
ZNF141, NPEPL1, GABRD, MFAP2, TMEM121, GCHFR, OR2B6, ASMTL-AS1, NRG2, VIL1, PFKM, SEC14L3, CYP4B1, ZNF180, NABP2, TNFRSF12A, HTR6, LYL1, NARS1, NT5DC3, MYO5A, MRPL58, GJA5, PGM5, OBI1,
TGFBRAP1, FGFBP1, FAM86B1, KLF1, MPZL2, B4GALT6, CYB5A, CYP2F1, LMO2, TRPM6, HTR5A, TIMM10, ARL5A, TRIM14, GFI1B, TFB1M, DHCR24, ENTR1, ANOS1, TOR4A, MVD, MSRA, MUC1, TTC12, PTPN3,
GPS1, CHRNA5, PFDN2, PYGO1, TRPC3, S100A2, SLC1A6, SYNGR2, MRTO4, TGFB1I1, PLA2G3, RPIA, P2RY2, CXCR1, SKI, GPR20, LRP2, SHCBP1, GIPR, ADRA1D, NME1, ZMYM1, METTL1, CHM, SRCAP,
UPK2, ZC2HC1A, LDHB, ODR4, CCND1, RAB23, DGKE, CCDC57, HIC1, EIPR1, LAMA5, MED4, SGCA, FGF20, RAC3, MAGEC2, KRT6A, MCM10, ELK3, CNTRL, BRCA2, HOPX, MOS, TACSTD2, GPN2,
PRDX2, PTCD3, FAM216A, GPR31, ADAM9, AKAP5, ASPSCR1, DPF3, SLC2A8, DYNLL1, RNF208, SPOCK3, SHB, MCPH1, FASN, GYPE, MAPK4, THUMPD2, CDY1, POLE2, KRT36, NIN, HIGD1B, PCDH7, PDGFC,
CHAD, UCP1, MICAL2, ZDHHC18, NDC1, FAAP100, FOXD2, EXOSC1, HMGA2, SUB1, FGF3, TBX5, UCHL5, AP3S2, S100A10, ELP3, HNRNPA3P1, PRMT8, TIMM8A, DDX18, CLUH, IPO9, PRIM1, SLC6A3, P2RX1,
MUC4, VPS35, ERG, RAI14, SEPTIN9, FKBP14, MRPL24, B4GALT2, ACOX2, GEMIN6, H4C7, H2AZ2, CISD1, RGS14, DNAAF2, NEMF, FBXL6, MTERF3, ZNF710, FCGR2B, CCT7, VEGFB, OR10H2, LRPPRC, GLTP,
BMP4, REXO2, SCNN1D

Gene set: BRD-K49704392
